Organism: Rattus norvegicus
Source: Enrichr library DrugMatrix
Set type: genes differentially expressed in rat or human cells and tissues after a compound
Resource: https://ntp.niehs.nih.gov/drugmatrix/

Up-regulated or higher (288):
Abcb11, Abcc2, Abcc3, Abhd14b, Acaa1b, Acox2, Acsl4, Acyp1, Agl, Auh, Ak3, Akr1a1, Akr1c14, Akr1d1, Akr7a3, Aox1, Apoa2, Apoe, Arf4, Arhgef7, Atp5f1d, Atp5pb, Atp6ap2, Atp6v1f, Bag3,
Bcap31, Bcas2, Bckdhb, Bri3, Btf3, C13h1orf115, C1qbp, C2, Calm2, Cavin3, Ccs, Cd63, Cdc42, Cdc50a, Cdv3l1, Cept1, Cert1, Cfl1, Chmp5, Churc1, Cidea, Cisd1, Clu, Cmpk1, Cnppd1,
Commd5, Comt, Comtd1, Copb2, Cope, Cops9, Cox19, Cp, Cpped1, Cpt1a, Cr1l, Creg1, Cstb, Ctsf, Ctsl, Cxcl9, Cxxc5, Cyb5a, Cyp2c11, Cyp2c6, Cyp3a18, Cyp3a23-3a1, Cyp3a9, Cyp51, Dcxr,
Ddc, Dhdds, Dpys, Dram2, Dync1i2, Dynll2, Ebpl, Eef2, Egfr, Ei24, Eif2s2, Eif3h, Emc3, Epcam, Ephx1, Esd, Ethe1, Farsb, Fbxo9, Fkbp11, Fkbp1a, Fmo5, Ftcd, Fth1, Gabarap,
Gamt, Gjb1, Gpx2, Grpel1, Gsta2, Gstm1, Gstt3, Hacl1, Hadh, Hand1, Hcfc1r1, Hexa, Hibadh, Higd2a, Hmgn1, Hmgn3, Hnrnpk, Hnrnpm, Hprt1, Hsd17b2, Hspa8, Hspe1, Icam1, Igfbp2, Ipo7,
Isyna1, Jade1, Kdelr1, Lamp1, Lamp2, Lamtor2, Larp4b, LOC679725, LOC690768, Lyplal1, Manba, Marchf6, Mif, Mrfap1, Mrpl18, Mrpl43, Mrps12, Mrps16, Mrps18b, Mrps35, Ncln, Ndfip1, Ndufa3, Ndufa5, Ndufb11,
Nit1, Nlgn2, Nme1, Nme2, Nme3, Nob1, Npm1, Nqo1, Nupr1, Orm1, Osgin1, Oxa1l, Pabir1, Pacc1, Pacsin3, Park7, Pbld1, Pcbp1, Pfdn1, Pfkfb1, Pgrmc1, Pigr, Plau, Plin3, Plpp2,
Pold4, Pon1, Pon2, Popdc2, Ppp2r1b, Prdx1, Prdx2, Proc, Psma1, Psma2, Psma4, Psma6, Psmb7, Psmc1, Psmc5, Psmd3, Psmd4, Psmd6, Psmd9, Psme2, Ptgr1, Pxmp4, Pyroxd2, Rab5if, Rac1,
Rack1, Rad23b, Rbis, Reep6, Rex1bd, RGD1561181, RGD1564906, Rida, Rmdn3, Rmnd5a, Rnase4, Rnasek, Rnf7, Rnls, Rpl10, Rpl12, Rpl18, Rpl23, Rpl29, Rpl39, Rps10, Rps11, Rps17, Rps19, Rps20,
Rps3a, Rps8, Rpsa, Sc5d, Scp2, Sdf4, Sdhb, Sec11a, Selenbp1, Selenof, Serpina10, Slc22a18, Slc39a4, Slc3a2, Smim14, Snrpel1, Snx3, Sod1, Son, Sorbs1, Spcs3, Srsf11, Ssr2, Stap2, Stard10,
Stat3, Stbd1, Stt3b, Tceal8, Tcp1, Timm13, Tmbim6, Tmed10, Tmed2, Tmed9, Tmem11, Tmem14c, Tmem205, Tmem50a, Tmem97, Tmt1a, Tprg1l, Tpsb2, Trappc1, Trappc13, Trappc6a, Txn1, Ube2b, Ubl3, Ufsp2,
Ugdh, UGT1A6, Ugt2b15, Use1, Vdac2, Vdac3, Vkorc1, Wbp2, Wdr83os, Xylb, Ywhah, Zfand6, Zfyve21

Down-regulated or lower (312):
Mvd, Prlr, Mpc1, Pgap6, H1f0, Serpind1, Atp5mc3, Dnase1l3, Ppa1, Agpat2, Ttn, Aadac, Pah, Arhgef19, Gda, Selenop, Tmem176a, Spon2, Fmo1, Kif2c, Glul, Nrep, Ccl6, Amacr, Cela1,
Slc10a1, Alad, Crat, Fbp1, Sparc, Gnmt, Ldha, Grhpr, Hebp1, Gclc, Pdia4, Nipsnap1, Pdia3, Mdh2, Stac3, Smad5, Slc27a2, Nsdhl, Gldc, Pitpnb, Mtarc2, Hmgcr, Lcat, Babam2, Fads1,
Fcgrt, RGD1565889, Dgat2, Snrnp25, Bmal1, Mtor, Dio1, Sdc2, Cxcl12, Gucy1b2, Apoc1, Wfdc2, Nt5e, Slc25a25, Acadm, Csrp1, Uqcc2, Retsat, CES5, Dus1l, Crot, Mal2, Abcb6, Sephs2, Urod,
Coq9, Cd302, Cyp7a1, HSD3B, C18h18orf32, Rpl35a, Rarres2, Immt, Cyp2e1, Pc, Serpina3c, Carhsp1, Adamts1, Ctdsp1, Il1rap, Sult2a1, Maob, Faap24, Pdcd2, Eif5, Fbxw5, Serpina11, Dmgdh, Srd5a1, Cox7b,
Pck1, Map2k5, Atp5po, Sod2, Insig2, Alas2, Cpn1, Mtch2, Uqcrh, Aldh3a2, Katnbl1, Pts, Abi1, Sult1e1, Ier2, Pnrc1, Hacd2, Ugp2, Hmga2, Mrps23, Ppp1r3c, Cmbl, Ang, Prodh2, Acaa2,
LOC100125365, Dao, Ssr3, Enpp3, Pttg1ip, Crem, Rai14, Hspb3, Bkgd, Igfbp3, Ldhal1, Adh1c, Eif4g2, Slco2b1, Shmt2, Plk2, Abcc6, Cycs, Acsl1, Tnf, Acta2, Ghdc, Etfb, Tgm2, Capn15,
Rrp7a, Mrps5, Acy1, Swi5, Fcna, Depp1, Hspa5, Plekhb1, Prodh1, Cox5a, Adtrp, Cyp1a2, Ephx2, Slpi, Azgp1, Mogs, Pdia5, Cyp2f4, Puf60, Fgf9, Fads2, Dhrs1, Hal, Ehhadh, Pemt,
C4bpa, Ndufb8, Sigmar1, Mgat4b, Nit2, Avpr1a, C3, Ca3, Fgb, Hsd17b10, Inhbe, Dnajc15, Tagln2, Abat, Gck, Slc16a1, Rpl6, Tsc22d1, C4bpb, Ibsp, Acly, Creld2, Adra2b, Lrp1, Srsf5,
Cd36, Spp2, Anapc11, Canx, Samm50, Cfi, Haao, Alb, Serf2, Dpyd, Idi1, Acp3, Abca8a, Sult1a1, Tat, Lypla1, Cyp17a1, Ppm1b, Lipc, Slc22a7, Vps51, Fabp7, Uox, Cbs, Hao2,
Hp, Slc66a2, Kcna2, G6pc1, Tm4sf4, Ivd, Rbp1, Znrf1, Phb2, Htra1, Selenow, Serp1, Gprc5c, Myd88, Tst, Slc34a2, Peli1, Adipor2, Gsta3, Slc25a30, Cth, Serpina3m, Sar1b, Tpst2, Mgat1,
Acadvl, Cd14, Cyp2c22, Itih3, Banf1, Gc, Serpini2, Asic3, Tln2, Tmed7, Hmgcs1, Msmo1, Mvk, Fabp1, Fetub, Ubqln1, Hsd17b6, LOC120101643, Upb1, Steap3, Dusp2, Slc6a13, Tsku, Arf5, Prph,
Acox1, Pmpca, Isca2, Inpp5d, Manf, Eef1b2, Hsd3b7, Zfp36l1, Pgk1, Rbm8a, Scarb1, Nptxr, Cib2, Trap1, Psmg1, Tfrc, Khk, Sdf2l1, Dexi, Furin, Ahcy, Cyp4f6, Mrpl16, Tacr1, Fahd2a,
Hrg, Acadl, Serpina3n, Dapk1, RGD1565157, Cpb2, Baat, Itih4, C1qb, Acads, Rcl1, Hhex

Gene set: Clotrimazole-89 mg/kg in Corn Oil-Rat-Liver-3d
